LJP005 BT20 24H-PD-0325901-10
Homo sapiens, Enrichr library LINCS L1000 Chem Pert

Set type: genes differentially expressed after treatment with a drug or compound
Resource: https://clue.io/

Up-regulated or higher (40):
ABHD4, ALDH2, ALDH3A1, ALOX5, BCL6, CA12, CCNG2, CD24, CES1, CFD, CFLAR, CLU, CRIP1, CST3, GLUL, HMOX1, HSD17B4, HSPB8, IFI27, LCN2, MAOA, NAT1, NR2F6, PEX11A, PLAAT4,
PRUNE2, PSMB8, RAB25, RAB31, RBM47, RGS5, RTN3, SELENBP1, SELENOP, SLC7A7, TNS1, TSC22D3, TTC39A, VAV3, WASHC4

Down-regulated or lower (26):
- ALDH1A3 (aldehyde dehydrogenase 1 family member A3)
- ARHGDIA (Rho GDP dissociation inhibitor alpha)
- CD44 (CD44 molecule (IN blood group))
- DUSP4 (dual specificity phosphatase 4)
- FHL1 (four and a half LIM domains 1)
- FLRT2 (fibronectin leucine rich transmembrane protein 2)
- FN1 (fibronectin 1)
- FOSL1 (FOS like 1, AP-1 transcription factor subunit)
- GPRC5A (G protein-coupled receptor class C group 5 member A)
- IER3 (immediate early response 3)
- ITGB5 (integrin subunit beta 5)
- LPL (lipoprotein lipase)
- MAFF (MAF bZIP transcription factor F)
- MGLL (monoglyceride lipase)
- MYBL1 (MYB proto-oncogene like 1)
- OAT (ornithine aminotransferase)
- PHLDA1 (pleckstrin homology like domain family A member 1)
- PHLDA2 (pleckstrin homology like domain family A member 2)
- PMP22 (peripheral myelin protein 22)
- POLR2E (RNA polymerase II, I and III subunit E)
- SERPINE2 (serpin family E member 2)
- SOX9 (SRY-box transcription factor 9)
- THBS1 (thrombospondin 1)
- TIMP3 (TIMP metallopeptidase inhibitor 3)
- TM4SF1 (transmembrane 4 L six family member 1)
- VNN1 (vanin 1)
